LJP008 A375 24H-I-BET151-0.12
Homo sapiens, Enrichr library LINCS L1000 Chem Pert

Set type: genes differentially expressed after treatment with a drug or compound
Resource: https://clue.io/

Up-regulated or higher (48):
AHNAK2, AKR1B10, AKR1C1, ATP1B1, BTG2, CADM1, CCDC85B, CD9, CD99, CEACAM6, CENPE, COL1A1, COMP, EPAS1, G6PD, GAS1, GPATCH8, GPX3, GSTA4, H2BC12, H2BC12L, HDAC6, JAG1, JAK1, LCN2,
LYN, MAGED1, MAN1A1, MCAM, MGP, MMP10, PCYOX1, PDE4D, PJA2, PLAU, PTN, RBFOX2, RHOV, SEC23A, SERPINF1, SPTSSA, STXBP1, SYNE1, UBA1, USP11, VDAC1, VGLL4, YWHAZ

Down-regulated or lower (54):
- ACAA1 (acetyl-CoA acyltransferase 1)
- ATG3 (autophagy related 3)
- BBOX1 (gamma-butyrobetaine hydroxylase 1)
- BEX1 (brain expressed X-linked 1)
- BST2 (bone marrow stromal cell antigen 2)
- CD44 (CD44 molecule (IN blood group))
- CD55 (CD55 molecule (Cromer blood group))
- CDC25A (cell division cycle 25A)
- CFB (complement factor B)
- CHI3L1 (chitinase 3 like 1)
- CPS1 (carbamoyl-phosphate synthase 1)
- DDX21 (DExD-box helicase 21)
- DPYD (dihydropyrimidine dehydrogenase)
- DRAM1 (DNA damage regulated autophagy modulator 1)
- DYNLT1 (dynein light chain Tctex-type 1)
- EFEMP1 (EGF-like fibulin extracellular matrix protein 1)
- EIF2S2 (eukaryotic translation initiation factor 2 subunit beta)
- EVI2A (ecotropic viral integration site 2A)
- F5 (coagulation factor V)
- FAM30A (family with sequence similarity 30 member A)
- FGL2 (fibrinogen like 2)
- GJA1 (gap junction protein alpha 1)
- GP2 (glycoprotein 2)
- IGFBP5 (insulin like growth factor binding protein 5)
- ITGAM (integrin subunit alpha M)
- JADE2 (jade family PHD finger 2)
- LOX (lysyl oxidase)
- LTF (lactotransferrin)
- MAFB (MAF bZIP transcription factor B)
- MGAM (maltase-glucoamylase)
- MT1E (metallothionein 1E)
- MT1F (metallothionein 1F)
- MT1G (metallothionein 1G)
- MT1H (metallothionein 1H)
- MT1HL1 (metallothionein 1H like 1)
- MT1X (metallothionein 1X)
- MT2A (metallothionein 2A)
- NPM1 (nucleophosmin 1)
- POLE2 (DNA polymerase epsilon 2, accessory subunit)
- PPIF (peptidylprolyl isomerase F)
- PSMB8 (proteasome 20S subunit beta 8)
- PTX3 (pentraxin 3)
- RAB29 (RAB29, member RAS oncogene family)
- RABGGTB (Rab geranylgeranyltransferase subunit beta)
- REXO2 (RNA exonuclease 2)
- SERPINB2 (serpin family B member 2)
- SLC39A14 (solute carrier family 39 member 14)
- SYT1 (synaptotagmin 1)
- TCF7L2 (transcription factor 7 like 2)
- TFRC (transferrin receptor)
- TIMM13 (translocase of inner mitochondrial membrane 13)
- TIMM9 (translocase of inner mitochondrial membrane 9)
- WDR12 (WD repeat domain 12)
- ZIC1 (Zic family zinc finger 1)
